Organism: Homo sapiens
Source: Harmonizome dataset LINCS L1000 CMAP Signatures of Differentially Expressed Genes for Small Molecules
Set type: small molecule perturbation
Association: gene-small molecule associations by differential expression of gene following small molecule perturbation
Measurement: gene expression by L1000 assay

Increased expression (12):
ACSL1, CALML5, DEGS1, RPS11, CTSH, CDKN1A, CNDP2, STAT3, RBM47, MARCKS, MARCKSL1, EPCAM

Decreased expression (7):
1060P11.3, DEPP1, IGL, MAGEA3, MAGEA6, NCAM1, RGCC

Gene list: BRD-A01999384_NCGC00167100-01_VCAP_24.0_h_10.0_um
